Organism: Homo sapiens
Source: CM4AI KOLF21J CRISPRi Gene Perturbation Atlas, Harmonizome

Up-regulated genes (246):
AANAT, AARSD1, ADAMTSL5, ADRA1A, AKR1D1, ALDOB, ALLC, ANKRD53, APOBEC3H, APOL1, ARHGAP12, ARHGAP20, ARHGDIB, ART5, ASPG, ATP13A4, BAALC, BEST3, BIRC7, BNC1, BRIP1, BTBD16, C13orf46, C16orf78, C1QTNF9B,
CALHM4, CATIP, CBR3, CCR4, CD1C, CD99, CDH5, CFI, CHRDL2, CHTF18, CLIC4, CLXN, COL15A1, CP, CPHXL, CRX, CSNK2A3, CST4, CTXN2, CX3CR1, CXorf49C, CYP2C9, CYP4B1, DCBLD2, DEFB134,
DESI2, DHH, DHRS3, DHRS9, DNAAF6, DNAH7, DNAJC5B, DUXB, EDNRB, EFCAB13, EIF1, EIF2S2, ELOA2, ENDOU, ENTPD8, EPB42, EPCIP, EPHA10, ERP29, FABP12, FAM151A, FAM25A, FAU, FBXO15, FCAR,
FGL1, FMOD, FNDC1, FRK, GABRA3, GALNT15, GALNT5, GALR2, GATA3, GH2, GOLGA6B, GPN1, GPN2, GPR150, GPR18, GPT, GRAP2, GSC, GSTP1, GSTT4, GTPBP3, GUCA1C, GUSB, HAMP, HAVCR1,
HK3, HLA-DQA1, IL10RA, IL12RB1, IL6, ING2, IRAG2, ISLR2, ITGA11, KASH5, KCNK3, KCNT1, KCNV1, KDM8, KIF2A, KLHL1, KRT86, KRTAP5-7, LCN2, LDLRAD1, LGALS2, LHFPL7, LRRC24, LRRN4CL, LRTM2,
LTB, LY9, MAB21L2, MAG, MAGOH, MAP3K19, MELTF, MILR1, MPG, MPIG6B, MPL, MS4A15, MSC, MT3, MTNR1B, MTTP, MYH15, MYLK2, NACA2, NCAPD2, NEURL3, NEUROD1, NGB, NHERF1, NMUR2,
NOTCH2NLB, NPAS4, NPIPB8, NR0B1, NRL, OASL, OLIG2, OR4D9, OR6J1, OTOP2, OTULIN, PARP3, PCDHB1, PCDHB6, PKDREJ, PLA2G2E, PLSCR2, PMP2, POU1F1, PPEF2, PRELP, PROC, PROK1, PRSS54, PRSS57,
PSAT1, PTMS, PTPRH, RAB44, RAET1G, RFPL1, RIMS2, RNASEH2B, RNF133, RNF6, ROPN1L, RPL37A, RPL9, RPS15A, RSRC1, RUNX3, SCGB3A1, SCGN, SCML4, SDR16C5, SEC14L3, SERF2, SGTB, SH2D1B, SKOR1,
SLC35D3, SLC3A2, SLC7A11, SLITRK6, SMIM35, SP110, SPACA3, SPACA5, SPARC, SPATA22, SPMIP10, STAT3, STING1, STOML3, SYNE3, SYTL4, TCAF2, TCEAL5, TCERG1L, TECRL, TEKT5, TG, TMEM212, TMEM229A, TNFRSF6B,
TNFSF8, TP53AIP1, TP73, TREX2, TSNAXIP1, TTR, TXNDC8, UCP1, UGT1A10, UGT2A1, VSIR, VWA1, WEE1, WNT10B, WT1, XKR3, ZFP69B, ZNF324B, ZNF329, ZNF98, ZP2

Silenced gene: SEL1L3
